# CPC006 MCF7 6H-fti-276 trifluoroacetate-10.0

Organism: Homo sapiens
Source: Enrichr library LINCS L1000 Chem Pert
Set type: genes differentially expressed after treatment with a drug or compound
Resource: https://clue.io/

Up-regulated or higher (13):
ALPK1 CBX3 CCDC30 COMMD8 EI24 GCLC GYG2 HTT ITIH3 KNG1 MARS1 PRPF18 UBR7

Down-regulated or lower (10):
- NALF2 (NALCN channel auxiliary factor 2)
- HSPG2 (heparan sulfate proteoglycan 2)
- TCF12 (transcription factor 12)
- EML3 (EMAP like 3)
- QTGAL (queuosine-tRNA galactosyltransferase)
- HDC (histidine decarboxylase)
- SMC4 (structural maintenance of chromosomes 4)
- ADRB3 (adrenoceptor beta 3)
- CETN3 (centrin 3)
- H3C11 (H3 clustered histone 11)
